Organism: Homo sapiens
Source: Enrichr library HDSigDB Human 2021
Set type: gene signatures collected for Huntington's disease research
Resource: https://www.hdinhd.org/

Genes (917):
A4GNT, AAAS, AASDH, ABCA3, ABCC1, ABHD5, ACTN1, ACTN2, ADAMTS1, ADAT1, ADCY2, ADD3, ADGRA2, ADGRB1, ADGRL1, ADSS2, AFTPH, AGAP1, AJAP1, AKT3, ALKBH5, ALS2, ALYREF, ANAPC1, ANKRD12,
ANKRD34A, ANKRD52, ANO2, ANO3, ANXA11, AP1G2, AP3D1, APH1B, ARF1, ARHGAP1, ARHGAP23, ARHGAP29, ARHGEF15, ARHGEF17, ARHGEF28, ARID5A, ARL2BP, ARL6IP5, ARMC7, ARPC1B, ARPP19, ARPP21, ARRDC2, ARSI, ASAP1,
ASCC1, ASPA, ASPNAT, ATF7, ATMIN, ATP6V0E1, ATP6V1H, ATP8B1, ATP9A, ATRX, ATXN1L, ATXN2L, AVL9, AXIN2, AZI2, B4GALNT1, BAIAP2L2, BBLN, BBX, BCAP31, BCL7B, BCOR, BEAN1, BHLHE40, BLNK,
BMI1, BMP1, BMP6, BMPR1A, BNIP2, BOC, BOLA2, BOLA2B, BPGM, BRD3, BRI3, BTAF1, BTG1, C1S, C2CD4C, CACNA1E, CACNA2D3, CACNG3, CACUL1, CALM2, CALM3, CAMKV, CAP1, CASP9, CBFB,
CBL, CBX3, CCDC15, CCDC159, CCDC6, CCDC71, CCDC77, CCDC85B, CCDC9, CCDC90B, CCNK, CCNYL1, CCNYL2, CCNYL3, CCT3, CD6, CDC27, CDC37, CDK10, CDK5RAP1, CDK6, CDON, CEBPA, CELF2, CELF5,
CELSR1, CEP131, CEP192, CEP295, CETN3, CFAP184, CFAP97, CHD8, CHMP1A, CHRNB1, CIAO1, CITED4, CLCN6, CLDN34, CLDND1, CLIP2, CLOCK, CLRN2, CLTB, CLTC, CMTM8, CMYA5, CNIH2, CNNM1, CNNM2,
CNOT6L, CNP, CNST, CNTNAP2, COBLL1, COG2, COG8, COL18A1, COMMD3-BMI1, COPS4, COPZ2, CPEB1, CPEB2, CPN1, CPNE9, CPSF7, CRACR2B, CRIM1, CRIP2, CRTAC1, CS, CSF3R, CSNK1G1, CSRP1, CSRP2,
CTBP2, CTDSP2, CTNNA1, CTRL, CTXN1, CUL4B, CXCL12, CXCL14, CYB5R2, CYBA, CYP26C1, CYP2AB1P, CYP46A1, CYP4F3, CYTH1, DAAM1, DAB1, DAGLB, DAZAP1, DBI, DBN1, DCBLD2, DCST1, DCUN1D2, DDI2,
DDIT4L, DDX11, DDX11L8, DDX12P, DDX17, DDX3X, DDX3Y, DECR1, DEF6, DEGS1, DENND4A, DENND4B, DKKL1, DLG2, DLGAP3, DMTF1, DNAAF19, DNAJB14, DNAJC7, DNM2, DNM3, DNMT3A, DRD1, DRG1, DROSHA,
DSCAML1, DTNB, DTX2, DUS1L, DUS2, DUSP11, DUSP16, ECHDC1, EDEM3, EFCC1, EFNB3, EGFL8, EGR3, EIF3E, EIF3H, EIF4B, EIF5, ELAVL3, ELMO2, ELOVL7, EMCN, EMD, EMX1, ENC1, ENO1,
ENTPD2, ENTPD5, EPN2, EPOR, ERBB3, ERC2, ERCC5, ERF, ERRFI1, ETAA1, ETF1, ETHE1, EVI5L, EXOSC8, EXT1, EXTL1, FAM120C, FAM222A, FAM53B, FAM76A, FBL, FBXL14, FBXO3, FBXO42, FBXO44,
FBXO9, FBXW7, FCHO1, FENDRR, FFAR3, FGF2, FGFBP3, FHIP1B, FLT1, FNDC3A, FOXJ1, FOXK2, FOXO6, FRAT1, FRAT2, FUT8, FZD5, GABRD, GALNT7, GALR2, GBA2, GBX1, GCG, GFOD1, GFRA2,
GGNBP2, GJB6, GMIP, GNA11, GNG5, GNG5B, GOSR2, GPAA1, GPATCH1, GPATCH8, GPC4, GPR153, GPR162, GPR26, GPR35, GPR42, GPR55, GPRC5B, GPS1, GPSM1, GRAP2, GRHL1, GRIK5, GRIN2A, GSG1L,
GSK3B, GSPT1, GTF2E1, GTF3C1, GTPBP6, HAPLN2, HAUS3, HAVCR1, HBP1, HDAC1, HDLBP, HEATR5B, HES1, HIF1A, HIGD1A, HIP1, HMG20A, HMGA1, HMGN2, HPCA, HPRT1, HSF1, HSP90AA1, HSP90AA4P, HSP90AB1,
HSP90AB3P, HSPA1A, HSPA1B, HSPBP1, ICAM1, ID1, ID2, ID4, IDH2, IER5L, IGSF21, ILK, INHBA, INTS9, IPO5, IQCE, IQGAP1, IQGAP2, ISG15, ISX, ITGA5, ITGA9, ITGAV, ITPKA, IWS1,
JARID2, JMJD7-PLA2G4B, JPH3, JUN, KANK3, KANSL1L, KAT2A, KBTBD8, KCMF1, KCNAB3, KCNC4, KCNH3, KCNH4, KCNJ1, KCNJ11, KCNJ4, KCNMA1, KCNT1, KCTD10, KCTD3, KCTD6, KDM3A, KDM6B, KIF11, KIF3C,
KIF5B, KLC2, KLF11, KLF16, KLHL13, KLHL24, KRT17, KSR2, L1CAM, L2HGDH, LAMB2, LAMP5, LAMTOR1, LBR, LCLAT1, LEMD2, LGALS3BP, LHX2, LIMD2, LIMS1, LIMS2, LINGO3, LMNA, LMO2, LPIN2,
LRFN1, LRRC38, LRRC4B, LRRC75A, LRRC8B, LUC7L3, LYST, LZTR1, LZTS1, LZTS3, MAEA, MAFK, MAG, MAL, MAML1, MAMSTR, MAN1C1, MAP2K4, MAP3K11, MAP3K6, MAP7, MAP9, MARVELD3, MASP2, MATN2,
MATR3, MCUR1, MDM2, MED17, MEF2D, MEI1, MEPCE, METTL16, MGAT3, MICU2, MIDN, MIR124-2, MIR129-2, MIR139, MIR190A, MIR199A1, MIR3154, MIR484, MIR598, MIR671, MIRLET7I, MKNK2, MMP14, MOK, MON2,
MPG, MRM1, MROH4P, MRPL35, MRPL38, MRPL54, MRPS33, MSL1, MTA3, MTFR1L, MTMR2, MTMR4, MTMR6, MTX1, MTX3, MYO10, MYO18A, MYO1C, MYO3B, MYO5C, NAA35, NAIF1, NAP1L3, NAPA, NDST1,
NDST2, NECAB2, NEURL1B, NFE2L1, NFIA, NFKB2, NFU1, NINJ1, NKIRAS2, NLRX1, NOS2, NOVA2, NPAS4, NPTX2, NR1D1, NR2F1, NR2F2, NR2F6, NR3C1, NR3C2, NR4A1, NR4A2, NR4A3, NRBF2, NSD1,
NSMCE1, NTRK3, NUFIP2, NUP88, NUTF2, OCLN, OFD1, OGDH, OGDHL, OPA1, ORAI3, OSBPL2, OSBPL8, OTUB1, PABPC1, PABPC3, PACS1, PACSIN1, PAFAH1B2, PAK4, PANK4, PAPLN, PARD3, PARP6, PBX2,
PCDHGB8P, PCIF1, PCSK9, PCYOX1L, PDE1B, PDE4A, PDE7A, PDE9A, PDGFA, PEBP4, PGC, PGS1, PHACTR2, PHF23, PHF6, PHF8, PHOSPHO1, PHOX2A, PICK1, PIGA, PIK3R4, PIN1, PITPNM2, PITPNM3, PKNOX2,
PLA2G2A, PLA2G4B, PLEKHF1, PLEKHH1, PLEKHH3, PLK5, PNRC1, POLG, POLR2E, POLR3E, POMGNT2, POU6F1, PPCDC, PPHLN1, PPIF, PPM1A, PPM1E, PPM1N, PPP1R14A, PPP1R18, PPP1R1A, PPP1R9B, PPP2R2A, PPP2R5A, PPP2R5D,
PPP2R5E, PRKCB, PROP1, PRR14, PSD, PSD2, PSKH1, PSMA7, PSMB9, PSMD12, PSMD13, PSMD7, PSRC1, PTAFR, PTCD1, PTCRA, PTH, PTH2, PTK7, PTPN1, PTPN7, PTPRB, PTPRVP, PTTG1IP, PWP2,
RAB11B-AS1, RAB4B, RAB5A, RAB8A, RABGGTA, RACGAP1, RAI1, RALY, RANBP6, RASA3, RASD2, RASGEF1A, RASGRP2, RASIP1, RASL10A, RASSF2, RASSF3, RBPMS2, REEP3, RFT1, RFX1, RGS14, RGS9, RHPN1, RILPL1,
RIMKLB, RIMS3, RIMS4, RMND5A, RMND5B, RNASEH2A, RNF113A, RNF115, RNF123, RNF130, RNF169, RNF170, RNF24, RNF31, RNF40, RNF44, RNLS, ROCK1, ROPN1, ROPN1B, RPL26, RPL26L1, RPL29, RPS23, RPS6,
RPS6KA1, RPS6KA3, RRAS2, RREB1, RSF1, RTCA, RTKN, RTN1, RXRA, S100A3, S100A6, SACK1D, SAFB, SAMD1, SATB2, SAXO1, SBK1, SBSN, SCAMP1, SCMH1, SCN4B, SCNN1G, SDF2, SENP8, SERTAD1,
SESN1, SEZ6, SFRP1, SFT2D1, SH2B1, SH3BP5, SH3GL3, SH3TC2, SHF, SHISA2, SIK1, SIRT2, SKIL, SLC16A10, SLC17A9, SLC19A2, SLC22A3, SLC25A12, SLC25A40, SLC2A14, SLC2A3, SLC37A1, SLC38A2, SLC40A1, SLC49A3,
SLC6A6, SLC6A8, SLIT1, SMAD2, SMARCA4, SMC1B, SMG5, SMIM29, SMIM35, SMIM5, SMOC1, SNAP29, SNRPB, SNRPD1, SNRPD3, SNTB1, SNX2, SNX20, SORBS1, SORT1, SOX10, SOX18, SP1, SPACDR, SPAG9,
SPATA24, SPATS2L, SPCS1, SPINK4, SPINT1, SRBD1, SRC, SREBF1, SRF, SRGAP3, SRPK2, SRRM1, SRSF2, SRSF7, SSBP4, ST13, ST13P4, ST13P5, ST6GALNAC3, ST8SIA3, STAG2, STARD10, STK24, STK39, STRN,
STX19, SUGCT, SUMO2, SVIL, SWI5, SYNDIG1L, SYNPR, SYT12, SYT2, TAF11, TAF8, TAOK1, TAPT1, TARS1, TBC1D2, TDRD7, TDRP, TEKT4, TET3, TFAP2A, TFE3, TGM2, THAP4, TJP1, TLN1,
TMC6, TMCC2, TMCC3, TMED7, TMED7-TICAM2, TMEM144, TMEM184B, TMEM200B, TMEM201, TMEM218, TMEM69, TMEM74B, TMOD1, TMPRSS4, TMTC3, TNFRSF1A, TNFRSF25, TNS3, TOM1L1, TOMM70, TOP2B, TP53RK, TRA2B, TRABD2B, TRAPPC10,
TRERF1, TRIB2, TRIM56, TRIM9, TSBP1, TSC1, TTC36, TTC4, TUBB2A, TUBB4B, TXLNA, TXNRD3, UACA, UBA1, UBE2S, UBE4B, UBIAD1, UBP1, UBTD1, UBTF, UBXN6, UGT8, UHRF1, UIMC1, UNC13D,
UPF3A, UQCR11, USP1, USP27X, USP28, USP32, USP42, USP6, UTP18, UTP20, VAMP1, VAMP5, VAMP8, VANGL2, VPS8, VRTN, VSX2, WDR26, WDR4, WDSUB1, WDTC1, WNK1, WNT4, WSB1, WTAP,
WWP2, XXYLT1, YTHDC1, YWHAZ, ZBED5, ZBTB35, ZBTB37, ZBTB38, ZBTB39, ZBTB47, ZBTB7A, ZC3H11A, ZC3H11B, ZCCHC17, ZCRB1, ZCWPW1, ZDHHC8, ZEB1-AS1, ZFAND6, ZFP36, ZFP91, ZFYVE1, ZHX3, ZIC5, ZMAT4,
ZMYM4, ZNF143, ZNF148, ZNF22, ZNF236, ZNF316, ZNF326, ZNF335, ZNF362, ZNF384, ZNF394, ZNF423, ZNF664, ZNF710, ZNF771, ZP1, ZSWIM5

Gene list: ChIP-seq For H3K27ac In R6/1 Vs WT Genes Down-Regulated In GSE140117
Study: GSE140117
